Organism: Homo sapiens
Source: Harmonizome dataset Carcinogenome Chemical Perturbation Carcinogenicity Signatures
Set type: small molecule perturbation
Association: gene-small molecule perturbation associations by differential expression of gene following small molecule perturbation
Measurement: gene expression by L1000 assay

Increased expression (36):
CIAO3, ATP11B, LOC122526780, GSTZ1, STK10, STXBP2, IKBKE, GPER1, MAST2, DYRK3, LPAR2, TBXA2R, MPDU1, CHRNG, NUDT9, TPSG1, TBP, DNMT3A, NFATC4, GPT, NANOS2, KDM8, EIF2B4, EZH2, SOCS2,
CSH2, GEMIN7, PIWIL2, CHAC1, NR1H2, PMCH, RLBP1, HYOU1, CEACAM4, SMG9, DOC2B

Decreased expression (34):
LDHD MAPK13 IARS2 PCNA GNAS EGF VAT1 DERA MRPS2 MAP4K4 NGRN ZNF586 TLE1 AZGP1 HERPUD1 PRPF4 FIS1 FGFR4 RALA TM9SF3 SNX11 HLA-DMA SUPV3L1 CCNB1 NBEA
SLC7A5 DOCK4 SLC35F2 SLC44A1 SLIT2 ABCF3 KIAA0232 PPP1R26 PNMA8A

Gene list: CRCGN013_HEPG2_24H:F09
DMSO perturbation at 24 h in HEPG2 (Carcinogenome)
